Gene list: Young C57Bl 6N Hsc GSE127522 1
Species: Mus musculus
Database: Enrichr library RNAseq Automatic GEO Signatures Mouse
Study: GSE127522
Set type: genes differentially expressed between conditions of a GEO RNA-seq study

Up-regulated or higher (250):
Eef1a1, Gpx3, Ptprk, Ier2, Gm14895, Enpp5, Gm17743, Wwtr1, Nr4a2, Sbf2, Nr4a1, Sbspon, Prtn3, Dennd5b, Atf4, Casp12, Csprs, Muc1, Pim2, Rps10, Pbx3, Ddx3x, Cavin2, Adgrg2, Tdrd9,
Pcmtd1, Btg1, Abca4, Fosl2, Plscr2, Fam169a, Cpd, Myo1e, Oxr1, Procr, S1pr1, Zfp334, Fads3, Pcdhb16, Ptgs2, Igsf10, Cldn5, Rps8-ps1, Timp3, Klf4, Clec9a, Atp8a1, Dyrk3, Pclo, Plcl1,
Itga6, Plscr1, Frmd6, Myof, Ubb, Ide, Entpd4, Gm6863, Art4, Fos, Zg16, Nt5c3, Txnip, Gm16867, Klhl4, Dsg2, Hpgds, Cd28, Jam2, Adgrl4, Pde2a, Clca3a1, Sertad1, Vwf, Rnf150,
GM21967, Rhoj, Cysltr2, St3gal6, Osmr, Taf7, Pbx1, Trib1, Pcdhb17, Rock2, Afm, Rpl3, Tmem132b, Dnm3, Pnrc1, Ccn1, Klf6, Eya4, Epas1, Junb, Jun, Trim47, Plk2, Ubc, Lancl3,
Ramp2, Klf2, Pfkfb3, Pgr, Fosb, Nhsl2, Ftl1, Dusp1, Zfp36, Aldh1a1, Rps3, Ece1, Rorc, Tcp11l2, Tacr1, Lrmda, Muc13, Fbxo33, Klrb1c, Rorb, Egr3, Apoe, Cd38, Itgb3, Rpl22l1,
Mmrn1, Cd63, Slamf1, Kcnk10, Coq10b, Ampd3, Fhl1, Gda, Ifitm3, Sat1, Egr1, Rpl9, Kdr, Sgk1, Ehd3, Trpc1, Mycn, Coq8a, Exoc6b, Tc2n, Chst2, Pros1, Tm4sf1, Gem, Kiz,
Arhgef28, Btg2, Ppp1r15a, Pim1, Nupr1, Tmem47, Selp, Isca1, Mt1, Ptger4, Vmp1, Alcam, Rdh10, Skil, S100a6, Pdzk1ip1, Tgoln1, Ghr, Jund, Gpr183, Mtrnr2l7, Jag1, Mab21l2, Dock9, Phf11d,
Clec1a, Rpl13a, AC087559.3, Gm10221, Hacd4, Nrg4, Clu, Plxnb2, Plek, Chrm3, Sult1a1, Nfkbiz, H2-D1, Zfand5, Mcl1, Amotl2, Gm8797, Lpar6, Rgs2, mt-Nd3, Arhgap29, Rpl7, C4b, LHFP, Cpne8,
Gabarapl1, St3gal1, Kcnb2, Ccnl1, Tent5c, Gm9847, H3f3b, Ar, Fbxo30, Nabp1, Rhob, Gm43967, Tnfsf10, Tgm2, Plxnc1, Abhd17b, Atp10a, Cytip, Rpl4, Lrrn1, Map1b, Tmem117, Slfn5, Ier5, Bmpr1a,
Spag6l, Bmp4, Tiparp, Cd24a, Gabra4, Pam, Nckap1, Ptp4a1, Glul, Agtr1a, Neo1, Zfp268, Impact, Entpd4b, Egr4, Atf3, Homer1, Gstm2, Hes1, Tacstd2, Ddx3y, Dnajb1, Socs3, Mef2c, Prcp

Down-regulated or lower (250):
1700001O22Rik, Adgre1, Afap1, Aldh1b1, Alms1, Ankle1, Anln, Anp32b, Anxa6, Arhgap11a, Arhgap15, Arhgap30, Arhgef18, Armcx4, Aspm, Atad2, Atad5, Atp13a3, Rad54l, Aurkb, Axl, Bard1, Brca1, Brca2, Brip1,
Bsn, Bub1, Bub1b, C1qb, C1qc, Camk1d, Ccna2, Ccnb1, Ccr3, Cd180, Cd34, Cd5l, Cdc25a, Cdc45, Cdc6, Cdc7, Cdca2, Cdca3, Cdca7l, Cdca8, Cdk1, Ceacam1, Cenpa, Cenpe, Cenpf,
Cenph, Cep295, Cep85, Chd9, Ckap2, Ckap2l, Ckap5, Cpsf4l, Cspp1, Cux1, Cybb, Cit, Dhfr, Diaph3, Dnali1, Dnmt1, Dtl, E2f8, Ebi3, Ect2, Efcab7, Epb41l3, Esco2, Espl1, Etv1,
Exo1, Fancd2, Fbxo48, Fcgr3, Fcna, Fen1, Flt3, Foxm1, Gen1, Git2, Gm11914, Gm13167, Gm13854, Gm17132, Gm28438, Gm28635, Gm29394, Gm42669, Gm6478, Gm6483, Gm8203, Gnb4, Gng2, Gria3, Gtse1,
H1f1, H1f4, H1f5, H2ac13, H2ac20, H2ac4, H2bc13, H2bc14, H2bc15, H2bc22, H2bc6, H2bc7, H3c13, H3c2, H4c18, H4c3, H4c4, H4c6, H4c8, Hars1, Haus6, Hells, Hirip3, HIST1H2AP, Hmgb2,
Hmmr, Hmox1, Hnf4a, Igf1, Ikzf1, Il12rb2, Incenp, Ipcef1, Itgb5, Kel, Kif11, Kif14, Kif15, Kif20b, Kif23, Kif2c, Kif4, Knl1, Kntc1, Lhfpl2, Lig1, Lmnb1, Luc7l3, Mast2, Mastl,
Mc5r, Mcm10, Mcm2, Mcm3, Mcm4, Mcm5, Mcm6, Mcm7, Mdga1, Mis18bp1, Mki67, Mlec, Mpeg1, Mphosph9, Mrc1, Mms19, Mthfd2, Myh10, Ncapg, Ndc80, Nexn, Nin, Nlrc3, Nnt, Tec,
Nrk, Nusap1, Parpbp, Pclaf, Pcna, Phldb2, Pkd1l1, Pola1, Pole, Polq, Prc1, Prim1, Prr11, Psme2b, Ptpn7, Ptpre, Racgap1, Rad18, Rad54b, Rbl1, Rel, Rere, Rgs12, Rgs7bp, Rhobtb3,
Rassf4, Rrm1, Runx2, Satb1, Sec24d, Sgo2a, Sh2d5, Shcbp1, Skint3, Slc11a2, Slc22a3, Slc28a2, Slfn9, Smc2, Smc4, Spag5, Stag1, Stil, Stmn1, Syk, Synpo2, Taf6, Tasl, Tbc1d31, Tcf19,
Tet1, Ticrr, Tipin, Tk1, Tnfrsf13c, Top2a, Tpx2, Ttk, Ttc28, Ttll12, Tuba1b, Tubb5, Tyms, Tyrobp, Ube2c, Uhrf1, Usp28, Usp48, Vcam1, Vim, Blm, Wdfy1, Zfp608, Zfp831, Zwilch
